Organism: Homo sapiens
Source: Enrichr library LINCS L1000 Chem Pert
Set type: genes differentially expressed after treatment with a drug or compound
Resource: https://clue.io/

Up-regulated or higher (253):
ABCA5, ABCC3, ABCC6, ABCF3, ABHD2, ABR, ACADL, ACAT2, ACOT9, ACOX3, ADAM23, ADAMTS7, ADARB1, ADCYAP1, ADH5, ADSL, AKR1C2, AKT1, AMDHD2, AMHR2, ANGEL2, ANGPTL2, AOX1, AP1G2, APBA1,
APBB2, APIP, APOOL, ARHGAP28, ARHGEF18, ARID1A, ASRGL1, ASS1, ATF5, ATP11B, ATRX, AURKA, AVEN, B3GALT4, B9D2, BAP1, BBIP1, BBX, BCL6, BCL7C, BDH2, BHMT2, BIRC2, BMAL1, C11orf71,
C2CD5, C5, CA12, CACNA1D, CACNA1F, CALU, CAMK2B, CAPN10, CAPRIN1, CCDC144A, CCL25, CCNA1, CCNA2, CCND2, CCR9, CD163, CD44, CDC14A, CDKN2D, CEP68, CEP72, CFH, CHD5, CHERP, CHIT1,
CLASP2, CLU, CMPK1, CNPPD1, CNTNAP2, COL1A1, COPS7B, COPS8, CPNE3, CPNE6, CREG1, CRH, CRISP1, CRYGB, CTAGE11P, CTBP1, CTNNA1, CTSS, CXCL10, CXCL11, CYP2A6, DAPK1, DBH, DCLK1, DCTD,
DDX31, DDX52, DDX56, DHRS12, DKFZP434A062, DKK3, DLEC1, DLGAP1, DMTN, DNMT3L, DPH5, DPM2, DPT, DPY19L2P2, DR1, DSG2, DST, DTL, EDEM2, EDEM3, EDNRA, EI24, ELP4, EN2, ENSA,
EPHA3, EPOR, ERBB3, ETV2, FAM168B, FAM53C, FBL, FBXL12, FBXO24, FOXO4, FRS2, FSHB, FSHR, FUS, FZR1, GADD45A, GALR2, GDF10, GHR, GK, GNA11, GNAI3, GNG12, GP9, GRK6,
GRN, GSC2, GSTM1, GTF2H3, GTSE1, GUCY1B1, GUCY1B2, GULP1, H2AX, HAB1, HFE, HIGD1B, HINT1, HLA-F-AS1, HMGXB4, HOMER2, HS2ST1, IFT122, IL17RC, INVS, KAT2B, KAT8, KATNA1, KCNF1, KCNK10,
KDM4C, KDM6A, KRAS, LAMA3, LAMP2, LETM1, LHFPL6, LIG3, LIMCH1, LRFN4, MACROH2A1, MAMLD1, MAP3K4, MIA2, MPC2, MPIG6B, MRPL12, NOP14-AS1, NOTCH1, NOX4, NPAS2, NPM1, NPTN, NR2F6, NTRK2,
OGFRL1, PACSIN3, PDE3B, PID1, PKP3, PLPBP, PLS1, PLXND1, PNP, PPIG, PPP1R3D, PPP2R5D, PPP6R1, PRCP, PROM1, PROS1, PRPF18, PRPH, PRRC2A, PTGES, PTK2B, PTPN12, PTPRF, RAB3GAP2, RABL6,
RASA1, RIPOR1, RNF34, SLC17A7, SLC27A3, SMC1A, SNX6, SPACA9, ST3GAL6, SYNGR3, TAF1A, TAF7L, TCP10L3, TCP11L1, TGFBR2, THRA, TLR5, UBL4A, VCAM1, VWA7, WASHC3, XK, ZNF287, ZNF586, ZWILCH,
ZWINT, ZXDB, ZXDC

Down-regulated or lower (163):
GUCY1A2, CRYZ, DSCC1, DDX43, ELK4, ATP5MG, UBE3C, CTRL, CRYBB1, LBR, EDA, GLRX3, DIPK2B, MYL9, CXCR1, TBC1D16, CLTB, DCAF8, ARL6IP4, HLA-DRA, CABIN1, CDC14A, C8orf44, BLCAP, CEP57,
KNG1, ACTR5, DBP, DSP, DPF2, ARHGEF12, COPB2, BLK, CXCL2, ATP2A3, CLCA1, SLC25A46, GMIP, FGFR2, ARHGAP35, AASDHPPT, TMCO1, STAT5B, AARS1, HLA-DMA, ZC2HC1C, PSMB1, SUPV3L1, FAM13A, HEATR1,
TAF6, UBE2L6, MYO1F, AKAP13, COA1, TCERG1, LINC01565, ZMYM2, MNAT1, PHGDH, SYNE2, GFI1B, CASP10, ADGRB1, DAXX, RFX5, CCDC93, DCAF7, SMNDC1, ACTR2, ALDOC, CALML3, GAS2, P2RY13, GABRR2,
GPR161, FERMT2, IL1A, MAPK13, CAPZB, AMH, TOP2A, ATXN3, ARHGAP15, AGK, NPAS2, B3GALT1, CCNT2, FRMPD1, CD3G, OR10J1, GLOD4, CYP1A1, GCNT1, GNPAT, KLF15, RFC2, PLK1, ATP2C1, ADGRE3,
ACTN4, HR44, FRZB, AMD1, DOK2, FBRS, BCL6, EXOSC4, DUSP4, TSPAN3, BAHD1, ADCY1, CD44, APC2, POP4, EIF4A1, USP14, GGCX, ELP1, ATP6V1D, DNAJC4, CCT5, CALR, DPP6, DNAJB5,
FBLN2, LYRM1, NTRK2, RBPMS, DEGS1, HUWE1, CTNND1, CHD3, ATP9A, ADAM5, ADD3, AFF1, CDC42, DVL2, CLIC3, FGF2, NPRL3, TRAPPC6A, EPO, CAPN2, SHB, CD4, DNAH17, EFCAB14, HADH,
CSPG5, CLINT1, BMP7, ASMT, CR2, JMJD6, FBXO11, EIF1, FPGT, PCM1, EED, SNTB2, MOG

Set: CPC012 MCF7 24H-BRD-K01614657-10.0
